Organism: Homo sapiens
Source: Enrichr library LINCS L1000 Chem Pert
Set type: genes differentially expressed after treatment with a drug or compound
Resource: https://clue.io/

Up-regulated or higher (62):
ABCA5 ADAM17 AKR1B1 ANKRA2 APBB1 ASCL1 ATP11A ATP2B1 ATP2C1 ATP5F1D ATRAID BAHCC1 BCLAF1 BCR BLVRB BMP7 BRD3OS BTN3A2 CACNG4 CACNG5 CARMIL1 CBX3 CCL18 CEP85 COPZ2
DICER1 DKK3 DNAH6 DNAI2 DPT DSTNP2 ESR1 FGF5 FPGS GABRB3 GLO1 HEBP1 HLA-DRA HLF HLTF HTR5A IGHMBP2 ITGB3 JPT2 KATNA1 KIF5C LAP3 LMX1B MARS1 NQO1
OXA1L PATZ1 PRKX REEP5 SH3BP5 SLC5A6 SPAG7 STUM TNK2 UTP14A ZKSCAN5 ZNF654

Down-regulated or lower (51):
PPP1R17, CLOCK, TMEM97, DAXX, ANK2, IL1B, ZNF862, C6orf62, XK, BEX4, RPN1, BAD, OPLAH, ITGA2B, RAI14, H2BC8, PUM2, RSRP1, PRLH, DNAJC16, ATP6V0A2, AOAH, ADAMTS2, SPINK2, DDX19A,
FUBP1, FGA, GAP43, EIF5, GATA3, ANXA2, BABAM2, RPL39L, DNAJC4, TMCO1, APOOL, IPO7, ICAM3, GRK3, GTPBP4, GM2A, GABBR2, CNTLN, PTPN21, FAT1, CXCR3, CCHCR1, FXYD5, CDH2, KPLCE,
ARTN

Gene set: CPC009 HEPG2 6H-BRD-K65242613-10.0
